Organism: Homo sapiens
Source: Enrichr library LINCS L1000 Chem Pert
Set type: genes differentially expressed after treatment with a drug or compound
Resource: https://clue.io/

Up-regulated or higher (170):
ABCD3, ABHD6, ACAA2, ACAD8, ACSBG1, ACSL5, ADAM17, ADAM8, ADD1, AIMP2, AKIRIN2-AS1, AKR1A1, ANXA11, ARF4, ARF6, ARFIP1, ARHGEF10, ARHGEF4, ASCL3, ASMTL, ASMTL-AS1, ATG4A, ATG9A, ATP2B3, ATRX,
B3GALT2, BAHCC1, BAZ2A, BCKDHB, BCLAF1, BHLHE40, BIRC7, BMP1, BNIP2, BNIP3, BRCA1, C11ORF48, C6orf62, CACNA2D2, CAND1, CAND2, CARS2, CCDC170, CCL18, CCND2, CD164, CD209, CD44, CDHR1, CDK17,
CEP104, CFAP410, CHD8, CHRNA4, CHST3, CITED2, CLDN4, CLDN7, COL10A1, COL11A1, COPZ1, CPOX, CREB1, CREB3L1, CREBL2, CTDSPL, CTSB, CTTN, CYLD, CYP2W1, DCAF7, DDX17, DENND1A, DHRS9, DNAJC22,
DRAM1, DTNB, DYRK2, EEF1D, EI24, EIF2B3, EIF5B, ELAC2, ELF5, EMC7, ENTPD1, ERLIN1, EXTL2, FAM149B1, FAM153A, FAM50A, FBN1, FDFT1, FGF5, FGF8, GNL3LP1, GPR153, GRN, GSK3A, GUCY1A1,
H2BC4, HADHA, HLA-DRA, HROB, HSF4, HSP90B1, HSPA13, IKBKE, IMPG1, INKA2, INPP5D, INTS9, ISG20, ITGB1, JHY, KAZN, KCNF1, KCNK1, KCNK7, KIF5B, KIRREL1, KLHL21, LAMB4, LAMP5, LDAH,
LDB3, LINC00574, LOX, MTHFD2, MVB12B, NALF1, NEMP1, NPC1, NQO2, OGFOD1, OR2W1, OTOF, OXCT1, PDX1, PIGB, PLEKHM1, PLXDC1, PNLIPRP2, PNP, PPARG, PPWD1, PTK2B, RABEPK, RAC2, RAD50,
RPN1, SGF29, SH3BP5, SLC26A1, SMYD3, SPDL1, SRGN, SRSF11, STAT1, SYK, TAF1A, TAFAZZIN, TCP11L1, TMT1A, TNFRSF25, TSC22D3, UBOX5, WASHC3, ZNF287, ZNF443

Down-regulated or lower (195):
CDK4, COMT, FOLH1, DNAJA2, TM9SF3, SYPL1, DEFB1, QKI, CTRL, GTF2A2, ITGB5, BMP2, DHX9, ZNF862, RAB27A, BRD3OS, ATF7IP, CD7, IL1A, C14orf93, FBXO5, COPS8, CD58, AFF1, COCH,
ERBB2, RPL39L, APOD, DYNC1LI2, KIAA0894, NR4A2, EHMT1, NPHP4, ERO1A, TMEM267, BMP1, LOC100287387, ALDOC, CDK16, H1-10, AMD1, GREM1, PIP4K2B, EVI5, DUSP14, FLAD1, CAPN3, CALML3, ACTB, SKIC8,
DLGAP2, CYCS, CCDC91, BAIAP2, GRIN1, IGHM, MIIP, NRP1, GRN, ABCG1, CALY, DAPK3, AKAP13, DUOX2, B4GALT7, CLOCK, ANXA3, GREM2, CASP10, PKLR, IRF5, PATJ, CLTC, ATIC, MATCAP2,
MNAT1, IMPDH1, COPS7B, GPLD1, ITPR3, LBR, WASF3, EPX, NR2E1, DECR1, FLJ42627, NALF2, RAI14, ANKRD2, AK4, CDC16, IGFBP1, LAGE3, GAR1, DPM3, DCAKD, ZNF586, PPIA, BCAR3, BECN1,
ATG5, CD3G, TOPBP1, CES3, TAF1D, EFNA4, CUL5, CASKIN2, CNOT4, ASCC3, ATF4, KLHL26, ANK1, CALCRL, CCNL2, ASGR2, ZNF813, GRIP2, WIPF2, ADAM5, AKTIP, COL4A6, BARX1, COA1, USP6NL,
TCF12, CCL18, TAX1BP1, RBM15B, CNOT3, FUBP1, CLEC5A, RTN3, MYL9, CELA2B, GPX1, TP53BP1, APRT, APOE, BBLN, COPB2, WBP1L, IFFO1, AP3B1, ADGRG1, PRPH, BHMT2, FAM120A, RAB31, AGPAT5,
LSR, DNAH17, CENPN, REEP4, EHD2, GJB3, POLD4, NRSN2, DUSP3, IL16, GNPAT, FN1, PTMA, BCL6, PGGHG, DAPK2, CD4, IGLV6-57, ARHGAP35, MBTPS1, LRRC41, RALA, TMEM109, ADCY1, BRCA2,
ATP2A3, ALDH3B1, APOC4, ELAVL4, CDS2, ARIH2, CCL5, POU3F2, TAOK2, PPFIBP2, ANO10, CDKN1A, KIR3DL3, MTCL1, FAM131B, CADM1, IPO7, IL17RC, APOL5, WIPI1

Gene list: CPC006 MCF7 24H-abt-751-10.0
